Azathioprine-20 mg/kg in Corn Oil-Rat-Kidney-3d
Rattus norvegicus, Enrichr library DrugMatrix

Set type: genes differentially expressed in rat or human cells and tissues after a compound
Resource: https://ntp.niehs.nih.gov/drugmatrix/

Up-regulated or higher (274):
Vps51, Inmt, Umod, Hacl1, Tmem252, Vegfa, Ptges, Rwdd4, Cnppd1, Slc45a3, Gadd45a, Tst, Herpud1, Pttg1ip, Mccc1, Pgap6, Cnn3, Minpp1, Pck1, Agxt2, Rab11fip5, Ctsl, Ndel1, Eln, Cul3,
Tsc22d2, Calb1, Cdh1, Uso1, Bcap31, Tagln2, Pecr, Klk1b3, Cyb5a, Acaa2, Akr1b1, Sf3b2, Dis3l, Tmub1, Picalm, Faap24, Slc39a13, Nes, Vps25, Mgat3, Ptpn23, Lypla2, Rhoa, Banf1, Psat1,
Immt, Emc3, Tnf, Pkig, Ywhah, Uqcrc2, Tmem50a, Ldha, Snx3, Glul, Ripk4, Cebpd, Papss1, Etf1, Abt1, Bdh2, Ltap1, Khk, Inhbe, Pex5, Mesd, Tmem134, Sae1, Tmlhe, Hopx,
Rbp1, Slc25a30, Mgp, Rpl10, Snx5, Acat1, Tceal9, C1qc, Ndufb11, Mtmr11, Rab17, Odc1, Rhoc, Cyp2e1, Ca3, Abca2, Nlgn2, Mmp2, Emc10, S100a4, Rps3a, Nptxr, Akr7a3, Wsb2, Smagp,
Haao, Nat8f3, Scn4a, C1qa, Rfng, Ugdh, Hrk, LOC690109, Tnc, Dio1, Stmp1, Pdlim4, Sult1c2a, Dst, Atp6v0b, Chmp6, Acadvl, Gucy1b2, Trmt2a, Dusp7, Abhd17c, Asxl1, Irf2bpl, Hmga2, Phb2,
Cdo1, Glod5, Tnfsf12, Atp5po, Gclc, Pah, Fhl1, Pcolce, Psmc2, Sdhb, Capn15, Dao, Spp2, Ndufa10l1, Per1, Lamtor1, St3gal6, Clcnka, Atp5mc2, Rarres2, Ddit4l, Dapk1, Rnf19a, Xpo1, Chst10,
Gpha2, Anxa1, Ammecr1l, Slc25a25, Slco4a1, Ube2b, Rita1, Kmt5a, Pts, Hadh, Ctsh, Rin2, Irak2, Abhd14a, Kcna2, Pccb, Ssrp1, Derl1, Ren, Atp6ap2, Akr1a1, Rps15, Hmox1, Gstt3, Lmbrd1,
Scmh1, Etnk1, Prrt1, Pcca, Rab29, Arf4, Agrn, C2cd5, Vamp2, Srsf5, Nipsnap1, Chmp5, Spcs3, Nr1h4, Irf7, Acadl, Nid2, Sod1, Ppp4r3a, Rdh16, Dcn, Cdc50b, Tmem176a, Pgam1, Wls,
Tacr1, Depp1, Stn1, Gabbr1, Fam180a, Ccr5, Trap1, Klf9, Mrps27, Gstp1, Tmem147, Ap2m1, Pnrc2, Zfp36, LOC103690178, Kdelr1, Nprl2, RT1-Da, Ppp1r1b, Atp6v1f, Fcgrt, Ddi2, Fbln5, Dpys, F3,
Spon1, Adora3, Nherf1, Cstb, Rfc1, Psme1, Klc4, Usp2, Alad, Tomm34, Timm8a1, Cxcl12, Imp4, Atp5mc3, Hspa8, Eif4a1, Ppp1r1a, Loxl1, Crem, Dpm2, Osbpl9, Cpq, Acyp1, Slc22a2, Lgals8,
Ubqln4, Ibsp, Plod2, Selenow, Gk, Tacstd2, Araf, Maged2, Fxyd2, Stradb, Use1, Slc22a12, C13h1orf116, Rnpep, Dusp2, Ephx2, Nupr1, Osgin1, Hrg, Zfand6, Wbp2, Stx7, Mtch2, Mepce

Down-regulated or lower (326):
Mxd4, Kcnt1, Kmt2b, Fth1, Rad23b, Rbm8a, Jade1, Cox7b, Nsun2, Rybp, Defb1, Msmo1, Cbs, Ankrd10, Spata7, Ldhal1, Esd, Acy1, Hnrnpk, Grpel1, Arl1, Ifrd1, Sar1b, Tmed2, Slc4a2,
Cdc50a, Dhrs3, Hand1, Ggh, Rab5if, Sparc, Fmc1, Slc37a4, Dcxr, Luc7l2, Cx3cl1, Mgst1, Gsta3, Tmem126a, Lrpap1, Dmgdh, Prdx1, Acox1, Hsd17b1, Prmt2ip, Slc6a8, Slc9a3, Fbxw5, Acsl4, Cltrn,
Trir, Sert1, Ndufa5, Fuom, Atp5f1d, Rnf7, Exosc4, Nit1, Msrb1, Rpl35a, Zfp277, Gsta2, Ran, Idi1, Ndufb5, Isyna1, Selenop, Camk2n1, Hspe1, Hsbp1, Bend5, LOC302085, Rps11, Atp1b1, Ndufb10,
Cyp4a8, Septin4, Cisd1, Gpx3, Pdia3, Cops9, Dusp3, Rpl32, Cxhxorf38, Rps19, Eci3, Smad5, Rnase4, Erp29, Slc25a10, Tgoln2, Pgk1, Coa5, Snw1, Rbis, Slc3a1, Pdcd6ip, Park7, Tmem14c, Ppp2r1b,
Gclm, Fmo3, Bex3, Psma4, Calm3, Lamp2, Fcho2, Grhpr, Tpt1, Tubb4b, Plac8, Suclg1, Gal, Ncbp1, Hspa5, Etfb, Bzw2, Retsat, Cxxc5, Scp2, Acss2, Mrpl11, Sccpdh, Csad, Aadat,
Cd74, Dram2, Bri3, Lrp2, Sdhd, Alb, Fam120a, Gatm, Dstn, Crym, Decr1, Atp5mc1, Rps17, Pgrmc1, Dus1l, Smtn, Rida, Ptcd3, Apcs, Ak3, Dpp7, Pth2r, Lsm10, Psmd5, Nudt4,
Hmgn1, Nedd8, Uqcrh, Rps20, Ovca2, Smim7, Fibp, Cyb5b, Rexo2, Pacc1, G6pc1, Pfdn5, Nme2, Fahd2a, Psmd4, Prph, Sesn1, Rpl12, Wdr12, Son, Nap1l4, Atp5pb, Chchd3, Sptbn1, Hnmt,
Tmed10, Sptlc1, Vil1, Degs1, Iah1, Plec, Dnpep, Npm1, Psmb4, Cnot2, Adi1, Arhgef18, Perp, Mcrip2, Slc16a1, Atp5mf, Gpm6a, Comt, RGD1561181, Dynll1, Arl8b, RGD1564906, Mrps7, Xylb, Jup,
Atp6v1h, Slc25a3, Rhog, Fbp1, Ddc, Thnsl2, Mtarc2, Mgat4b, Pnp, Nrep, Apoe, Enpep, Cubn, Itm2c, Pcbp1, Cycs, Tmbim6, Ndrg1, Galnt11, Prxl2b, Ugp2, Mrpl46, Ldhb, Igfbp5, Gdi2,
Isoc2b, Upb1, Rpsa, Cdv3l1, Txn1, Plekhb2, Mrpl28, Mrps25, Ndufs7, Gatad1, C20h6orf136, Tmem150a, Tollip, Commd6, Tgm2, Stmn1, Ak2, Egf, Mrpl18, Ndufv2, Fbxl5, Psma1, Ndufb7, Nubp1, Psmb3,
Spp1, Pabir1, Ndufa3, Trim28, Rab11b, Ybx1, Tmem256, Rab2b, Phf21a, Fos, Mrps16, Atp5f1c, Cldnd1, Lamp1, Baz1b, Vps29, Cmpk1, LOC685548, Glb1, Clpx, Aldh6a1, Acsm2, Ppp1ca, Timm10, Mpc1,
Src, Scoc, Me1, Ubqln1, Lactb2, Prpsap2, Calml4, Arpc1a, P4hb, Ca2, Lamtor3, Cpsf4, Igsf11, Ehd1, Acadm, Vdac2, Snapin, Ipo7, Pacsin2, Bkgd, Rps6, Anpep, Tm9sf1, Igfbp3, Tram1,
Bsg, G0s2, Mdh2, Zfp36l1, Hsd17b10, Ptprj, Chrac1, Zfp469, Hao2, Rtl8a, Grn, Tbca, Fzd5, Gnptg, Acta2, Churc1, Psph, Creg1, Tns1, L3hypdh, Psma6, Popdc2, Chpt1, Mdh1, Arhgap27,
Mrpl27
